BRD-K01896723_2-morpholino-N-((5-nitro-1H-benzo[d]imidazol-2-yl)methyl)-9-(thiophen-3-yl)-9H-purin-6-amine_PC3_24.0_h_10.0_um
Homo sapiens, Harmonizome dataset LINCS L1000 CMAP Signatures of Differentially Expressed Genes for Small Molecules

Set type: small molecule perturbation
Association: gene-small molecule associations by differential expression of gene following small molecule perturbation
Measurement: gene expression by L1000 assay

Increased expression (69):
AQP9 RARRES2 ID4 STON1 HLA-DQB1 CCL20 AKR7A3 PRAME PTN SULF1 MFAP2 1060P11.3 CPE SFRP4 SCNN1A ISG15 MAGEA3 MCUR1 ARL4C ESR1 MAGEA6 SMYD3 CXCL13 GAGE3 ALDH5A1
CCN5 NPEPL1 HLA-DQA1 HMGN4 GPM6B CXCL10 JAG1 EIF5A PMAIP1 PSPH LAMP3 CKB S100A1 CA4 H3C10 H2BC4 H1-2 SEMA3C THY1 ENPP2 KCNJ2 IGL AIDA TFAP2A EGFL6
CORO1A PRSS21 PCSK6 ATF3 CBS PGK1 COL3A1 PLS3 MS4A12 CADM1 TUSC3 COL4A5 HMGN5 KRT17 RGCC MXI1 IGFBP2 MYC IGFBP3

Decreased expression (105):
- TIPARP (TCDD inducible poly(ADP-ribose) polymerase)
- MYBPC1 (myosin binding protein C1)
- AURKA (aurora kinase A)
- CBR3 (carbonyl reductase 3)
- ABL1 (ABL proto-oncogene 1, non-receptor tyrosine kinase)
- SLC16A3 (solute carrier family 16 member 3)
- TPBG (trophoblast glycoprotein)
- FOSL1 (FOS like 1, AP-1 transcription factor subunit)
- CDCA4 (cell division cycle associated 4)
- PPP3CA (protein phosphatase 3 catalytic subunit alpha)
- SNRPB2 (small nuclear ribonucleoprotein polypeptide B2)
- AKR1B10 (aldo-keto reductase family 1 member B10)
- FCGBP (Fc gamma binding protein)
- TOP1 (DNA topoisomerase I)
- TXLNA (taxilin alpha)
- SRPX (sushi repeat containing protein X-linked)
- HOXC6 (homeobox C6)
- ALCAM (activated leukocyte cell adhesion molecule)
- TFF1 (trefoil factor 1)
- S100P (S100 calcium binding protein P)
- MKNK2 (MAPK interacting serine/threonine kinase 2)
- YWHAE (tyrosine 3-monooxygenase/tryptophan 5-monooxygenase activation protein epsilon)
- SMC4 (structural maintenance of chromosomes 4)
- ARPC5L (actin related protein 2/3 complex subunit 5 like)
- ME1 (malic enzyme 1)
- CANT1 (calcium activated nucleotidase 1)
- USP22 (ubiquitin specific peptidase 22)
- NSFL1C (NSFL1 cofactor)
- FABP5 (fatty acid binding protein 5)
- SOX9 (SRY-box transcription factor 9)
- MELK (maternal embryonic leucine zipper kinase)
- HMGCS1 (3-hydroxy-3-methylglutaryl-CoA synthase 1)
- CDK1 (cyclin dependent kinase 1)
- ATP1B1 (ATPase Na+/K+ transporting subunit beta 1)
- NPY1R (neuropeptide Y receptor Y1)
- HSPA8 (heat shock protein family A (Hsp70) member 8)
- TBL1X (transducin beta like 1 X-linked)
- NOP56 (NOP56 ribonucleoprotein)
- TCN1 (transcobalamin 1)
- TOMM70 (translocase of outer mitochondrial membrane 70)
- CHERP (calcium homeostasis endoplasmic reticulum protein)
- LIPG (lipase G, endothelial type)
- PLAU (plasminogen activator, urokinase)
- BLCAP (BLCAP apoptosis inducing factor)
- AMD1 (adenosylmethionine decarboxylase 1)
- TNC (tenascin C)
- CEACAM5 (CEA cell adhesion molecule 5)
- TBC1D4 (TBC1 domain family member 4)
- PCNA (proliferating cell nuclear antigen)
- TIMM9 (translocase of inner mitochondrial membrane 9)
- MAPKAPK2 (MAPK activated protein kinase 2)
- PNP (purine nucleoside phosphorylase)
- PSCA (prostate stem cell antigen)
- RNPS1 (RNA binding protein with serine rich domain 1)
- CDC25A (cell division cycle 25A)
- SPTBN1 (spectrin beta, non-erythrocytic 1)
- DUSP5 (dual specificity phosphatase 5)
- SLC20A1 (solute carrier family 20 member 1)
- LTF (lactotransferrin)
- RPL36AL (ribosomal protein L36a like)
- SLC12A2 (solute carrier family 12 member 2)
- MARCKS (myristoylated alanine rich protein kinase C substrate)
- TSPAN8 (tetraspanin 8)
- NKX3-1 (NK3 homeobox 1)
- UBE2C (ubiquitin conjugating enzyme E2 C)
- RAE1 (ribonucleic acid export 1)
- ITGA6 (integrin subunit alpha 6)
- WDR6 (WD repeat domain 6)
- VAPA (VAMP associated protein A)
- SFRP1 (secreted frizzled related protein 1)
- TWF2 (twinfilin actin binding protein 2)
- PTPRN2 (protein tyrosine phosphatase receptor type N2)
- ALDH3A1 (aldehyde dehydrogenase 3 family member A1)
- RPL27A (ribosomal protein L27a)
- STUB1 (STIP1 homology and U-box containing protein 1)
- C2CD2 (C2 calcium dependent domain containing 2)
- DKK1 (dickkopf Wnt signaling pathway inhibitor 1)
- PARP2 (poly(ADP-ribose) polymerase 2)
- MED6 (mediator complex subunit 6)
- BAG3 (BAG cochaperone 3)
- NPY (neuropeptide Y)
- ELK3 (ETS transcription factor ELK3)
- TNFRSF10B (TNF receptor superfamily member 10b)
- LDLR (low density lipoprotein receptor)
- SRSF5 (serine and arginine rich splicing factor 5)
- LPIN1 (lipin 1)
- GMDS (GDP-mannose 4,6-dehydratase)
- RARRES1 (retinoic acid receptor responder 1)
- CLTC (clathrin heavy chain)
- CA12 (carbonic anhydrase 12)
- CYP1B1 (cytochrome P450 family 1 subfamily B member 1)
- PROM1 (prominin 1)
- IGFBP6 (insulin like growth factor binding protein 6)
- TGFBR2 (transforming growth factor beta receptor 2)
- ECD (ecdysoneless cell cycle regulator)
- CCNA2 (cyclin A2)
- CDC25B (cell division cycle 25B)
- RPS11 (ribosomal protein S11)
- ALDH1A1 (aldehyde dehydrogenase 1 family member A1)
- CD164 (CD164 molecule)
- TYMS (thymidylate synthetase)
- SYNCRIP (synaptotagmin binding cytoplasmic RNA interacting protein)
- DUSP4 (dual specificity phosphatase 4)
- EIF4E (eukaryotic translation initiation factor 4E)
- HSPH1 (heat shock protein family H (Hsp110) member 1)
